Organism: Homo sapiens
Source: Enrichr library Disease Perturbations from GEO
Set type: genes differentially expressed in disease samples or models against controls
Resource: http://www.ncbi.nlm.nih.gov/geo/

Up-regulated or higher (251):
ADAM8, ADIPOR2, ADM, AGPAT2, AHNAK, AKR7A2, AKT1, ALDH1A2, ALDH2, ALDOA, ALDOC, AMFR, AMPD2, ANXA1, ANXA6, APLP2, ARF5, ARRB2, ATF3, BASP1, BBLN, BCKDK, BNIP3L, BSG, BTG1,
BZW1, CALCOCO1, CAPN2, CAPNS1, CCDC28A, CD300A, CD37, CD44, CD52, CD53, CD74, CD81, CD9, CD99, CEBPB, CECR7, CFD, CHI3L1, CHIT1, CLEC2B, CLK1, CLN3, CLSTN1, CLU, COX6A1,
CPNE1, CTDNEP1, CTDSP2, CXCR4, CYFIP1, CYP27B1, DDAH2, DDIT4, DENND2B, DHCR7, DPYSL2, DUSP1, EIF4A2, EIF4H, EMP3, ENO1, ENO2, FABP4, FADS2, FDPS, FKBP8, FOSL2, FTH1P20, FUCA1, GAA,
GALNS, GBE1, GCLC, GLB1, GLO1, GLUL, GNA15, GNAI2, GNS, GPNMB, GPSM3, GRB2, GRN, GUK1, GUSB, GYS1, H3P6, HADHB, HK2, HLA-A, HLA-B, HLA-DPA1, HLA-DPB1, HLA-DRA, HLA-DRB3,
HLA-E, HLA-G, HMG20B, HSD17B4, HSF4, IFNGR2, IL1RN, IL2RG, INSIG1, ISCU, ITGA5, ITGB1, ITGB2, JUNB, JUND, JUP, KRT17, LAPTM4A, LDHA, LGALS1, LGALS3, LOC100127933, LOC100133484, LOC100133951, LOC100134190,
LOC643287, LYZ, MACROH2A1, MAF, MAPK3, MAPRE3, MGAT1, MIF-AS1, MMP12, MMP7, MMP9, MPC2, MSMO1, MT1A, MT1B, MT1E, MT1F, MT1G, MT1H, MT1M, MT1X, MT2A, MT3, MXI1, MYL12B,
NACA, NDRG1, NPC2, NUCB1, NUPR1, OS9, P4HA1, P4HB, PAM, PCBP2, PEA15, PER1, PFKL, PFKP, PGAM1, PGK1, PGM1, PHC2, PHF1, PHGDH, PI4KAP2, PIK3IP1, PIM1, PKM, PLD3,
PLIN2, PLTP, PPT1, PRKAR1A, PTGDS, PTMS, PTTG1IP, RAB13, RABAC1, RAC3, RASSF7, RGS1, RGS2, RHOA, RNASE6, RNF187, RPL30, RPS20, RPS27, RPS4X, RRAS, RTL8C, RTN4, S100A10, SARAF,
SAT1, SCD, SDC3, SDCBP, SELENOW, SERPINE1, SERTAD2, SGK1, SH3BGRL, SH3BP5, SLC16A3, SLC25A1, SLC29A1, SLC2A3, SLC2A5, SLC6A8, SPP1, SPTAN1, SRGN, SRP14, ST14, STK10, STK24, SYK, TAGLN2,
TBC1D22A, TGFB1, TGFBI, TLE5, TM7SF2, TMBIM6, TMEM123, TMEM59, TNFRSF1B, TNIP1, TPI1, TPP1, TPT1, TSC22D3, TUBA1A, TUBA4A, TXNIP, TYROBP, UBA1, UBC, UCP2, USP11, WAS, WNT6, ZFP36,
ZFP36L1

Down-regulated or lower (349):
ACADM ACOT2 ACP2 ACTG1 ACTN1 ACTR3 ADRM1 AFG3L2 AKR1A1 AKR1B1 ALAS1 ANP32B ANXA2 AP2S1 APEX1 APOC1 APOE ARF1 ARHGDIA ARHGDIB ARL2BP ARPC1B ARPC2 ARPC4 ATP13A3
ATP5F1A ATP5MC1 ATP5MC3 ATP5ME ATP5PD ATP5PO ATP6AP1 ATP6V0A1 ATP6V0B ATP6V0C ATP6V0D1 ATP6V1E1 ATP6V1F B2M BCAP31 BLVRB BOLA2 CALR CAP1 CAPG CCL22 CCL3 CCND1 CCR1 CCRL2
CCT2 CCT5 CCT7 CD63 CD83 CDK2AP2 CDK4 CDKN1A CEBPA CFL1 CIRSR CLCN7 CLTA CLUH CORO1A COX5A COX5B COX6B1 COX7A2 COX7C COX8A CRABP2 CS CSF1 CSK
CTSD CTSH CTSL CYBA CYBB CYC1 CYCS CYP27A1 DAB2 DAP DBI DECR1 DEXI DNAJC25 DUSP2 EEF1D EEF1G EEF2 EIF3B EIF3CL EIF3G EIF3K EIF4A1 EIF4G1 EIF4G2
EIF6 ELOB ELOC ENG ETF1 FAM89B FAU FBP1 FCER1G FCGR1A FGR FKBP15 FKBP1A FLNA FSCN1 FUS GAL GARS1 GCHFR GDF15 GGCT GM2A GNPDA1 GPX1 GPX3
GSN GSTO1 GSTP1 HDGF HINT1 HK3 HMGN2 HNRNPA1P50 HNRNPAB HNRNPK HNRNPM HSP90AA1 HSP90AB1 HSP90B1 HSPA5 HSPA8 HSPB1 HSPD1 HYOU1 IDH3B IFI30 IGSF6 ITGAX JTB KARS1
KCNAB2 LAIR1 LAMTOR5 LAPTM5 LDHB LGALS9 LHFPL2 LILRB4 LOC100130308 LOC100133665 LPL LPXN LST1 LTA4H LYPLA2 M6PR MAP3K11 MAPK13 MATK MDH1 MGLL MGST3 MLEC MNDA MRPL12
MRPL23 MTMR1 MYD88 MYDGF MYL6 NADK NARS1 NDUFA1 NDUFAB1 NDUFAF3 NDUFB1 NDUFB8 NDUFS3 NDUFS5 NDUFS6 NDUFS7 NDUFS8 NME1-NME2 NME2 NPM1 NR1H3 NUCLEOLIN OTUD4 PABPC1 PCK2
PDLIM4 PDXK PFN1 PGD PLA2G7 PLAU PLCB2 PLEK PLEKHO2 PLOD1 PLXND1 PNP POLR2E POLR2L PPIA PPIB PPM1G PPP1CA PPP2R1A PRCP PRDX1 PRKCD PSAP PSMA3 PSMB2
PSMB3 PSMB5 PSMB6 PSMB8 PSMD11 PSMD8 PSME2 PTBP1 PTDSS1 PUF60 RAB1A RAB5C RAC2 RAN RANGAP1 RNH1 RNPS1 RPL10 RPL10A RPL11 RPL12 RPL13 RPL13A RPL14 RPL15
RPL17 RPL18 RPL18AP3 RPL23AP74 RPL24 RPL27A RPL28 RPL3 RPL32 RPL35 RPL36AL RPL38 RPL4 RPL5 RPL6P10 RPL8 RPL9 RPLP0 RPLP1 RPLP2 RPS11 RPS12 RPS13 RPS15 RPS16
RPS17 RPS18 RPS19 RPS2 RPS23 RPS25 RPS27A RPS28 RPS29 RPS3 RPS5 RPS6 RPS6KA1 RPS8 RPS9 RPSAP61 S100A11 S100A9 SASH3 SCAMP3 SCARB1 SDHB SH2B3 SLC20A1 SLC25A46
SLC30A1 SNORA21 SNRPB SPAG7 SPARC SRSF2 SRSF3 SSR2 STARD7 STIP1 TCIRG1 TFRC TGM2 TKT TMC6 TMED2 TMEM147 TMSB4X TNFSF14 TOMM40 TRAP1 TRIM28 TSPO TUBA1B TUBB
TUBB2A TUBB3 TUBB4A TUBB4B TUFM TXN TXNRD1 UBAC1 UBE2M UPP1 UQCR11 UQCRC1 UQCRFS1 UQCRQ VAMP8 VCP VDAC1P1 VDAC3 VOPP1 WARS1 XBP1 YBX1 YWHAH ZYX

Gene list: Hypoxia C0242184 human GSE4630 sample 250
Study: GSE4630
